# Truncation Huntingtin Uncovers Exon1 GSE145879 2

Organism: Mus musculus
Source: Enrichr library RNAseq Automatic GEO Signatures Mouse
Set type: genes differentially expressed between conditions of a GEO RNA-seq study

Up-regulated or higher (250):
1110004F10Rik 1500011B03Rik Loricrin Abcf1 Abhd2 Add2 Ajap1 Akap5 Aldh1b1 Aldh2 Amfr Anapc11 Ankrd63 Ano2 Anxa6 Apex1 Arf3 Arhgap26 Arhgdia Arpc1a Asic4 Atp9a B4galt6 Bex1 Bex2
Bex3 Borcs6 C2cd2l Cacna1i Ccdc71 Ccdc92 Ccdc97 Cct3 Cd2bp2 Cdh22 Cdkn1c Cenpb Chd3 Chid1 Chmp2a Chmp3 Chst15 Coro7 Cox17 Cpne5 Cyb561 D430019H16Rik Dcaf7 Dclk3 Dhrs7
Diaph1 Dnajc14 Dpysl2 Eef1a1 Eef1g Eef2 Efnb2 Egln2 Ehbp1l1 Ehd1 Ehmt2 Eif3b Eif4b Elp3 Erc2 Ergic3 Erich3 Exoc8 Extl2 Fam171a1 Fars2 Fem1a Fkbp9 Furin Gabarapl1
Gabbr1 Galnt18 Gap43 Gm10123 Gm12751 Gm13835 Gm14326 Gm20458 GM20499 Gm4332 Gm5641 Gm7536 Gm7887 Gm8186 Gm9843 Gpat4 Grcc10 Gria1 Hexim1 Higd2a Hnrnpab Hsdl1 Htatsf1 Htr2c Iqgap2
Islr2 Itm2c Itpripl1 Jmjd8 Kcna5 Kcnf1 Kcng1 Kdm5b Keap1 Klhl13 Lamb1 Lclat1 Letm1 Lima1 Lmo3 Lonp1 Lrrtm3 Lrrtm4 Map2k1 Map3k5 Med16 Mfn2 Mgat4a Morn4 Mprip
Mrfap1 Mrnip Mrpl14 Mrpl2 Mrtfa Mrtfb mt-Co2 Mtch1 Myh10 Nagk Naxe Ndufa13 Ndufa5 Ndufa9 Nell2 Neurl1a Nlgn3 Nsg2 Nucleolin Nudcd3 Oaz2 Pam Pam16l Pcdha2 Pcdhb12
Pcdhb5 Pcdhb9 Pcdhga3 Pcdhga9 Pcdhgc5 Pdzd4 Peak1 Pes1 Pfdn2 Pfdn6 Phb1 Phpt1 Pin4-ps Pkm Plppr1 Pomk Ppm1g Ppp1r7 Prcc Prickle2 Prmt1 Prpf31 Psmb4 Ptk2b Ptpro
Ptrh2 Rab11fip4 Rasl10b Rbm24 Rgs8 RP23-325D10.3 Rpl10 Rpl15-ps3 Rpl18 Rpl28-ps1 Rpl3-ps1 Rpl31-ps8 Rpl37rt Rps12 Rps14 Rps16-ps2 Rps19 Rps23-ps1 Rps3 Rraga Rrp1 Rrp12 Rtcb Rtl6 Rtl8c
Ruvbl1 Sae1 Scn2b Scn3b Serpina9 Sertad4 Sf3a1 Sil1 Slc22a17 Slc24a4 Slc25a11 Slc2a3 Slc38a10 Slitrk5 Smarca4 Snd1 Snrk Snrnp35 Snx19 Spag7 Spryd3 Sptb Stim1 Stk4 Svop
Syndig1 Tbcb Tceal3 Tchh Tm2d2 Tmcc2 Tmed9 Tmem164 Tmem50a Tpt1-ps3 Trib2 Tspan31 Uba1 Uba52rt Ubb Ube2g2 Vcp Wasf1 Wbp11 Wnt2 Zfp503 Zfp622 Zfp831 Zmat3 Znhit1

Down-regulated or lower (250):
Nsmaf, Clk4, Pls1, Chuk, Carns1, Fgf17, Fcho2, Bmpr1b, Fam114a1, Cspp1, Pnisr, Ca2, Atp11b, mt-Nd3, 1700066M21Rik, Arhgap5, Tm6sf1, Casp8ap2, Smpd4, Tle2, Col11a1, Rps20, Snx32, Rsrp1, Gjc3,
Gnpnat1, Fgfr2, Gtf2a2, Rps6kb2, Dvl2, Slc38a2, Atp5mj, Fam177a, Pcdh9, AC109138.1, Ap1g2, Gm29216, Dpy19l1, Kcnc3, Adam1b, Ndufb4, Tmem229a, Timm9, Ttc13, Reep3, Dusp22, Ddhd1, Rpl28, Fermt2, GM15662,
Cfap96, Ccdc74a, Hdac9, Ifi208, Cers2, Fhl1, Elavl4, Sycp2, Nutf2, Ccp110, Zeb2, E2f5, Gm42715, Entr1, Rgs11, Ubp1, Sec24a, Mks1, Pabpn1, BC030336, Ptprz1, Pfkfb2, Parm1, Trank1, Srsf5,
Rpl27a, Plk5, P2ry12, Sirt7, Nbeal1, Tbce, Ppm1e, Usp16, Zfp280c, Ttc39b, Orc4, Josd2, Nxph1, Magi1, Clasrp, Leng8, Ctla2a, Synj2, Id2, Mterf3, Srrm1, Akap8, Tmtc3, Msi2, Syde1,
Dgkq, Trmt13, Serpinb1a, Slirp, Idi1, Efr3a, Col16a1, Cd46, Cdan1, Kras, Ssh3, Scoc, Chpt1, Slc25a27, Pla2g7, Rpl5, Rnf152, AC152063.15, Mbip, Ythdc2, Gabra1, Pde8a, Srrm2, Traip, Ttc4,
Plb1, Hectd2, Iqcb1, Prpf39, Appl2, Amn1, Il18, Pmp22, Gba1, Gm21698, Cbfb, Tardbp, Tia1, Pex3, Prdx1, Lars2, Mt1, Uggt2, Rpl38, Asah1, Kcnj10, Adamts20, Arglu1, Col27a1, Hnrnpdl,
Arl2bp, Ttbk2, Zfp692, Pnpt1, Gsap, Plp1, Clcn2, Zdhhc21, Snhg11, Igdcc4, Rpl3, Cyp4f15, Cdk2ap1, Elavl2, Zfp943, Zfp445, Pex7, Met, Hsd3b7, Aqp4, Rps27, Glt8d1, Sphkap, Lime1, Zfp14,
Kif5a, Rpl37, Dync1i2, Mcam, Entpd5, Nrbp2, Ly86, Aldh1a1, Fa2h, Ggnbp1, Triml2, Mcf2, Gnl3, Nop56, Lnpk, Gria4, Ddit4l, Col4a1, Dnaaf9, Metap1d, Ugt8a, Neto2, Tasor, Gm29427, Tlcd3a,
Klhl17, Rasa2, Zfp932, Ttc14, Farp1, Glrb, Rb1cc1, Scn1a, Svip, Tcf4, Fcho1, Dbndd2, Rgl2, Cdk18, Tmed5, Ceacam1, Ints6l, Tial1, Fam76b, Akap8l, Kcnj16, Cxcl15, Cstf2, Wsb1, Pofut4,
Rpl15, Zranb2, Cmah, Kcnt1, L3mbtl1, Pmfbp1, Donson, Slc39a12, Pan2, Epha10, Gm38393, Ptgds, Rps6kb1, Fam135a, Ptprd, Ppp4r4, Snrpg, Hps1, Ryr1, Crebzf, Vegfa, Ugp2, Rapgef4, Gm29666, Ap3m1

Study: GSE145879
